Menadione_MIA PaCa-2
Homo sapiens, Harmonizome dataset Tahoe Therapeutics Tahoe 100M Perturbation Atlas

Menadione perturbation in MIA PaCa-2 cell line (Tahoe Therapeutics)

Set type: drug perturbation
Association: gene-drug perturbation associations by differential expression of gene following drug perturbation
Measurement: gene expression by RNA-seq

Increased expression (100):
HSPA5 HSP90B1 ERRFI1 NPM1 HSP90AB1 PTMA POTEF TMSB4X CANX DST TOP2A HNRNPA2B1 DLG1 AHNAK HNRNPU DYNC1H1 SPAG9 PLK2 SET SLC38A2 YWHAE APP CENPF DNAJC5 SMG1
ZNF292 PDIA6 FNIP1 RBM39 YWHAQ PIAS2 MATR3 TOP1 NUP58 EIF3A SYNCRIP KMT2C KDM3A CKAP5 ANLN RAI1 ARL6IP1 YWHAG XPO1 PPP2R2A GARS1 HSPA9 ADGRG6 PGK1 CSDE1
PABPC1 OGA ERO1A TRIO FMNL2 SRGAP1 IPO7 CALR SERINC1 LDHA BZW1 ARHGAP5 HSPD1 CNOT1 WDR43 ANKRD11 FXR1 CAMTA1 DYRK1A TNPO1 PRKDC PUM2 MACF1 YWHAZ QKI
BIRC6 WAC MKLN1 RNF145 ZNF217 STAG2 UBR5 CALM2 LRPPRC NAMPT MKI67 ZC3H11A YBX1 SUCO PTK2 EFNA5 WSB1 HSPA8 OGT HMGB2 USP9X TMEM123 TRA2A AP2B1 NCKAP1

Decreased expression (100):
- GAPDH (glyceraldehyde-3-phosphate dehydrogenase)
- MT2A (metallothionein 2A)
- VIM (vimentin)
- TMSB10 (thymosin beta 10)
- MT1X (metallothionein 1X)
- MT1E (metallothionein 1E)
- TP63 (tumor protein p63)
- FTL (ferritin light chain)
- TM4SF1 (transmembrane 4 L six family member 1)
- HLA-B (major histocompatibility complex, class I, B)
- TPT1 (tumor protein, translationally-controlled 1)
- HMGA1 (high mobility group AT-hook 1)
- EGR1 (early growth response 1)
- RPS19 (ribosomal protein S19)
- SERPINE1 (serpin family E member 1)
- PSD3 (pleckstrin and Sec7 domain containing 3)
- RPL35A (ribosomal protein L35a)
- LOC112694756 (uncharaterized LOC112694756)
- ACTG1 (actin gamma 1)
- RPLP2 (ribosomal protein lateral stalk subunit P2)
- ASAP1 (ArfGAP with SH3 domain, ankyrin repeat and PH domain 1)
- ANGPTL4 (angiopoietin like 4)
- RPL28 (ribosomal protein L28)
- RPS8 (ribosomal protein S8)
- IFITM1 (interferon induced transmembrane protein 1)
- TNFRSF6B (TNF receptor superfamily member 6b)
- SPRY4 (sprouty RTK signaling antagonist 4)
- PHLDA1 (pleckstrin homology like domain family A member 1)
- RPS23 (ribosomal protein S23)
- RPLP1 (ribosomal protein lateral stalk subunit P1)
- SRGN (serglycin)
- WWTR1 (WW domain containing transcription regulator 1)
- RPL36 (ribosomal protein L36)
- AREG (amphiregulin)
- ZMYND8 (zinc finger MYND-type containing 8)
- S100A10 (S100 calcium binding protein A10)
- NPAS2 (neuronal PAS domain protein 2)
- RPS29 (ribosomal protein S29)
- TIMP1 (TIMP metallopeptidase inhibitor 1)
- HELZ2 (helicase with zinc finger 2)
- FOSL1 (FOS like 1, AP-1 transcription factor subunit)
- TXNRD1 (thioredoxin reductase 1)
- ZFP36L1 (ZFP36 like 1 zinc finger CCCH-type)
- ATP2B4 (ATPase plasma membrane Ca2+ transporting 4)
- KMT2E (lysine methyltransferase 2E (inactive))
- SHC1 (SHC adaptor protein 1)
- RPS10 (ribosomal protein S10)
- RPS13 (ribosomal protein S13)
- SCD (stearoyl-CoA desaturase)
- RPL27 (ribosomal protein L27)
- RPS21 (ribosomal protein S21)
- PRDX1 (peroxiredoxin 1)
- RPL36A (ribosomal protein L36a)
- S100A6 (S100 calcium binding protein A6)
- EMP1 (epithelial membrane protein 1)
- PXDN (peroxidasin)
- HLA-A (major histocompatibility complex, class I, A)
- CDCP1 (CUB domain containing protein 1)
- FTH1 (ferritin heavy chain 1)
- RPL38 (ribosomal protein L38)
- TNFRSF10D (TNF receptor superfamily member 10d)
- GCLM (glutamate-cysteine ligase modifier subunit)
- KTN1 (kinectin 1)
- TGM2 (transglutaminase 2)
- RPS15 (ribosomal protein S15)
- RPL8 (ribosomal protein L8)
- ECE1 (endothelin converting enzyme 1)
- TAPBP (TAP binding protein)
- SLC25A37 (solute carrier family 25 member 37)
- S100A11 (S100 calcium binding protein A11)
- IFI6 (interferon alpha inducible protein 6)
- DNTTIP1 (deoxynucleotidyltransferase terminal interacting protein 1)
- S100A9 (S100 calcium binding protein A9)
- RPS11 (ribosomal protein S11)
- SLCO4A1 (solute carrier organic anion transporter family member 4A1)
- SERPINB1 (serpin family B member 1)
- SLC20A1 (solute carrier family 20 member 1)
- UPP1 (uridine phosphorylase 1)
- RPL34 (ribosomal protein L34)
- PDE10A (phosphodiesterase 10A)
- ERCC1 (ERCC excision repair 1, endonuclease non-catalytic subunit)
- ZMIZ1 (zinc finger MIZ-type containing 1)
- WARS1 (tryptophanyl-tRNA synthetase 1)
- NT5E (5'-nucleotidase ecto)
- CMIP (c-Maf inducing protein)
- CFLAR (CASP8 and FADD like apoptosis regulator)
- CITED2 (Cbp/p300 interacting transactivator with ED-rich tail 2)
- RPS14 (ribosomal protein S14)
- HMOX1 (heme oxygenase 1)
- IFITM3 (interferon induced transmembrane protein 3)
- RPS27 (ribosomal protein S27)
- TRIM56 (tripartite motif containing 56)
- RPL37A (ribosomal protein L37a)
- LOC102724023 (glutamine amidotransferase class 1 domain containing 3B)
- RPL35 (ribosomal protein L35)
- TFPI (tissue factor pathway inhibitor)
- TUBB4B (tubulin beta 4B class IVb)
- RPL7A (ribosomal protein L7a)
- ZNFX1 (zinc finger NFX1-type containing 1)
- RPS16 (ribosomal protein S16)
